indapamide
Homo sapiens, DSigDB

Evidence: expression signature from Connectivity Map microarrays

Up in PC3 cells (3):
- MET (MET proto-oncogene, receptor tyrosine kinase)
- LINC00273 (long independently transcribed non-coding RNA 273)
- SF1 (splicing factor 1)
